# CRCGN017_MCF10A.WT.HP_24H:C23

Organism: Homo sapiens
Source: Harmonizome dataset Carcinogenome Chemical Perturbation Carcinogenicity Signatures
Set type: small molecule perturbation
Association: gene-small molecule perturbation associations by differential expression of gene following small molecule perturbation
Measurement: gene expression by L1000 assay

vorinostat 3.33 um perturbation at 24 h in MCF10A.WT.HP (Carcinogenome)

Increased expression (1000):
PRSS23, NUCB2, S100A4, CEMIP2, GNAI2, TMEM50A, POLD4, MYLK, UBE2L6, PRAF2, PLA2G15, WFS1, DENND2D, NME7, ALDOC, DYNLT3, ST3GAL5, PTPN1, STXBP1, FYN, DOCK1, VAT1, ATP1B1, WIF1, HIF1A,
NR3C1, ABHD6, DYRK3, GAA, EPN2, GSTA3, NEDD9, P4HA2, WASF3, HCFC1R1, TUBB4A, HDAC5, COL21A1, MOSPD3, GLRX, FGFR4, SLC37A4, RAB31, MAPK3, STUB1, TUBB2B, DNAJB1, SGCE, EHD2, OCEL1,
BNIP3L, CCDC6, TIMP2, CHMP6, TANC2, ADRB2, UBTD1, BBS1, SERTAD3, SH3BP5, SORT1, PEX11A, MBD5, OXSR1, TXNRD1, FHL2, GM2A, PRCP, SSBP2, SCGB1A1, CREG1, PMM1, DHRS1, MMP24OS, SYTL2,
TTLL1, GNA13, IGF2BP2, FIG4, MAOB, GNAI1, NIT1, AAMDC, SPANXB1, RTL8C, GPC3, SPSB1, SYT13, PIK3R3, PTGS2, KIF3C, CDKN1C, GABARAPL2, DSTN, STAT1, CCDC186, FGG, FUT8, CLDN18, FOXO4,
AFF4, GNAZ, PEG10, GRM3, ID2, ANO10, RBBP9, CHRNA9, WNT16, NIPSNAP1, RAB17, IGF2R, CDKL2, CLIC4, BTNL8, PSME1, ABCA7, OR7A5, SLC19A3, PIEZO2, CNRIP1, STUM, FKBP1B, FOSL2, SYNGR3,
RAP1GAP, ROGDI, ALDH3A2, SVEP1, PRKCD, CHIC2, SPANXA1, TMPRSS15, BCAS4, MMAB, NISCH, ASAP3, TBPL1, SPG11, NPC1, DNAH3, GSTA1, LCMT1, SMIM29, HOMER2, ADAM28, DNAL4, TEX13B, STAB2, KITLG,
MEGF8, SKAP2, PFKFB4, EYA1, SH3PXD2A, SPTSSA, MRTFA, TRAK2, ENAH, ITPKC, GPR52, TM7SF2, SMPDL3A, KIF5C, SOX3, CEP131, SYNDIG1, GMCL1, SLC2A6, PRSS8, STX1A, KRT2, HECTD3, SFXN3, WDTC1,
EMP2, APOA4, JARID2, BCORL1, ELOVL5, CLEC16A, MAN2B1, METRN, YPEL5, DCTN1, NYNRIN, TUBG2, FCHO1, PLPP6, SPAG4, MMD, HSD3B1, PRSS12, OTUB2, HSPB6, SLC67A1, BMPR2, CLDND1, COX7A2L, RAB4B,
RNF19A, HABP4, AGPAT1, SCGB1D1, AP3S1, PIK3C3, VPS8, JOSD1, FXYD7, TESK2, ATP2B4, PTTG1IP, CADM1, FRMPD1, ZNF280A, UBE2H, HS1BP3, SP4, SEMA4F, NECAB3, CDK5, NECTIN3, CDK5R2, CAP1, ABLIM3,
DNAJC4, SERPINE1, FOXO3, AFF3, F2RL1, INHA, KIAA0040, PF4, ITPR1, ST6GALNAC2, GRN, RAP2A, ABHD17B, CTSA, ACADSB, SLC5A1, RAB6B, SERPINA5, KHDC4, NECTIN2, ARID5B, MFGE8, NAV2, ABI2, CYP19A1,
CALCA, OR1A1, EZR, IL37, DUSP14, HMBOX1, RIMS3, GABRB2, S100G, NHERF1, DECR1, POLI, RTN2, RRAS, ARHGEF3, MAP1LC3C, GPC1, TRIM23, NIPAL2, SLC9A1, SNCG, PELO, IRS1, PSG2, SCYL2,
CD55, G6PC2, AMBN, IDS, DUSP4, ZNF816, HSF2BP, TJP1, SEMA3G, TBX21, ATP11A, EDNRB, CRYZ, TBC1D19, ATF3, CYB5A, LCT, L1CAM, REEP1, DHCR24, SFTPA2, IL1RAPL2, ST8SIA4, ATP6AP2, SYT17,
CIDEC, INPP4B, KHDRBS2, RBKS, BBS9, KCTD20, PARD6B, THBD, EPB41L2, DHRS2, VPS13B, NR4A3, CA6, HUNK, CARMIL1, WWC3, PACS1, MRNIP, TSPAN13, PGPEP1, NDRG4, TPGS2, DOK7, GRPR, ZNF365,
SNAP29, LGALS14, GCC2, ZKSCAN3, ABCD3, SAMHD1, ZFP36, RNF11, NFKBIL1, AGER, MARK4, SIGLEC6, LTA4H, RAB8B, SYN3, PCYOX1L, ARHGAP26, RRAGB, SLC5A6, ZKSCAN1, UBE2W, FAT1, MYO16, CLMN, THTPA,
WIPI1, TCEA2, BMPR1B, SLC16A10, SLCO2A1, RAB32, FPGT, CUL7, PRKACG, ACSBG1, CCNK, GPATCH2L, RRAGA, TGFBR2, R3HCC1L, EPHB2, TCFL5, SV2A, PSG9, BRAF, IFI6, SRP14, HEBP1, CBY1, PRKAR2B,
IFNA13, FRS3, IL1R1, CD101, DNM3, IFT140, RRAGC, CRX, PLCB1, ULBP1, BLVRB, ARMCX3, FAM131B, SLC10A2, APOB, GULP1, OPN3, MYH9, DNAJA4, FNDC4, CLTC, ELOB, PRKAA2, EIF3L, CTNNBIP1,
SCPEP1, PRSS2, SRGAP2, NBPF10, CDR2L, CCDC170, LRRC42, GSTA4, NBPF19, PI4KA, ZNF277, WHRN, GATA6, ZNF528, TDRD1, PDE11A, IKZF5, JAG1, UST, FAM131A, PALM2AKAP2, CHSY1, FAM107A, PDZD7, SMG7,
MBOAT7, STX7, SEMA3B, KSR1, CHMP1B, MFAP1, NPC1L1, SNN, DFFA, ATP1B2, TGM5, PKDREJ, VPS9D1, BPIFA1, EGLN3, CKB, SPAM1, ALPG, SYTL3, FAM117A, TRAPPC6A, NBEAL2, ISL1, FAXDC2, OSMR,
HAND1, ABHD8, CCS, EXTL2, DEFA5, ETNK2, DNAAF3, KIF3B, TSNAXIP1, CNGA3, KDM6B, PPP2R2B, GRK5, CD33, TTBK2, SPATA6, CLDN5, TRIM62, APOA1, NRIP1, PAQR6, IFT52, PALLD, OBP2B, AGR2,
WDR41, ADPRH, CLBA1, ATP2C1, ZMAT5, CALCOCO1, PGLYRP4, RUNX1, CRABP2, KIFAP3, NXPH4, CREB5, LIN7B, IFT38, ARHGAP5, FHL5, RAB11FIP1, VPS39, MGST3, F3, PBX1, AFTPH, ASCL3, OSBPL7, SLC1A1,
CNN3, PSG7, LORICRIN, CCSER2, PACC1, MC2R, ADAMTS8, GDI1, EXD2, TOX4, SLC17A7, CASP9, DENND5B, FLRT1, MXRA7, PLXNB3, ARL17B, SPINK4, DAAM1, CYB5R3, MRPL33, IDUA, SNAP23, ZNF516, CHGA,
KRT1, SLC5A7, SERINC3, CORO1C, CXCR6, RAB3D, FOXH1, ENO2, KDM5B, RETN, MELTF, PTPN14, PRKCQ, DOCK5, GJB4, KIAA0930, IFT57, WDR11, AMOT, PCDH12, NOCT, HMGCL, CD22, ITGA1, SFTPC,
EPAS1, NRCAM, HCN2, ZNF536, EBLN2, TINF2, CHST12, OLFML2A, FMNL3, MAPK1, RFX4, KPLCE, SYT12, PAMR1, BTG1, GSTT2B, SEPTIN10, REL, YPEL1, RNASE2, VGLL3, WASHC5, CUL4B, KCNA2, GLO1,
STAC, ELL2, KCNA3, EEIG1, PDE6D, SLC8A2, MINDY2, KIRREL1, CNKSR3, AFF2, PRAMEF12, BLTP1, EFCAB14, KLF12, EIF4EBP2, CHST5, HSFX2, TSHZ2, ZDHHC7, KLHL4, WASL, ABCC2, TIPARP, ATG2A, TCIM,
NPY1R, SST, POFUT2, ARHGAP28, ARHGAP29, GNB5, SETBP1, H2BC14, MMP25, ABCD1, DUSP10, KIAA0513, TESMIN, TIMP3, GNG7, LMX1B, LGALS1, AHDC1, MAP1LC3B, ABRAXAS2, CLDN9, PYHIN1, PLEKHA2, GNS, PBXIP1,
SPTBN5, ATP1B3, ELL3, NDNF, TSC2, AGBL5, FAM114A1, BEST1, NTRK1, RAB11FIP2, DDR1, LSP1, TBXA2R, ERCC4, NKAIN1, CELA2A, STX5, RGL4, YIPF5, GZMM, TRPC1, IFT70A, POC1B-GALNT4, PCDHB1, N4BP3,
SPAG16, DNAI4, LMF1, CNN1, CA14, DLX4, CDK19, DNAJB2, POU3F4, SLC6A4, PKNOX2, RGSL1, RGS11, TMEM59, CYP17A1, UEVLD, MAP1B, LUZP4, OR2H2, HKDC1, NRG2, GALK1, MBNL2, DEFA6, PAGE1,
DCAF13, RPRM, TOP6BL, NR5A2, RASSF4, TMEM40, HRH2, PLCB3, LANCL1, NUDT6, JUND, LRRC37A3, CCL27, MUL1, EGFR, GRM6, PLAC1, NAA11, PDCD4, UVRAG, STC1, FARP2, DGKD, SHOX2, USP27X,
UTRN, MAST3, ASCL1, DNALI1, ATP7A, ZNF280B, IQSEC3, CYB5R1, NPAS1, PCDHA2, FCN1, RNF103, SYN1, SOCS6, TMEM53, VCL, SGMS1, SMPD3, DYNC2I1, OCA2, CSNK1A1, TMEM45A, PPP2R5B, PHKB, PIK3C2G,
PID1, PRKG2, DLX6, PMEL, MTHFR, RGL2, PCNX2, TM9SF2, MMP27, HIVEP3, CLCN4, RCOR1, SSTR1, OBP2A, MAPK8IP1, IDH1, EPPK1, AMFR, FBXO2, GALNT10, TSGA10, TMEM209, WBP1L, TLN2, INSIG2,
LDOC1, MATN2, EIF2D, ADGRG2, RNLS, TNNT1, SLC7A2, GPR39, SDC3, SSBP3, ATPAF2, LMAN2L, ANKRD6, SLC14A2, EPHB6, ATXN3, CETN1, DNAAF11, FOXF1, WDR47, OLR1, CHRNG, GAL3ST1, TBX4, IFT81,
TBX10, PTCD2, KCNAB3, BLVRA, RLF, DHX40, MBTPS2, WHR1, EIF4A2, IL11, OR10C1, KLC3, EDDM3B, NFE2, TNFSF9, SEMA3C, TM4SF20, CRADD, HIPK1, CPA2, HPGDS, CDPF1, PHC1, OSBPL1A, RAB3A,
CUTA, FGF8, RIOK3, SYP, PM20D1, GRINA, CCDC87, LAMP2, PZP, EID1, SYNGR1, SEC14L5, AGRP, SLC17A5, ASB7, ASTN1, PRDM12, HPSE, ACTG2, TPST2, ITPKA, NPAS3, WLS, LYST, EXOC2,
FAM110A, CD8B, GPRIN2, MAF, TMC7, KCNIP2, PDE1C, PLA2G1B, AHCYL1, MYO9A, SRR, FBXO42, MAPKAPK2, TRIM45, SPINT4, TTLL7, RNF125, IFT54, PTPRG, ATP6V1E1, ATG10, GPSM3, HSPA12A, MXD4, GBX1,
CALCR, EDIL3, CD47, NDRG3, FGFR1, STX12, PPP4C, CILK1, IQSEC2, FRAS1, ATP6V1A, DMWD, KCND1, DKK3, MYH10, CLTCL1, GRAP2, PXMP4, LZTR1, VPS53, PSG4, NECAP2, ZNF780A, KLRD1, TRPC6,
LOC102723713, TMED7, TAC3, CIDEA, CAMK2A, LOC124906741, CRYGA, CLCN5, CATSPER2, PLCH1, ARL3, AKAP6, CITED2, GCNT1, DDTL, FBLN1, BMP15, CFAP69, TMEM164, NR0B2, PRAMEF26, TMEM135, BAIAP3, CYP11A1, CELSR2,
CHD4, TNK2, ZNF654, AMHR2, NSG1, RMND1, SIPA1, HTR2A, SHARPIN, PRR14, NECAB2, IAPP, TMEM14A, DRC3, GOLGA7, TP53I11, TEP1, COPA, TMEM134, ATG12, LARP6, ARMCX2, NXPE3, MAPK7, SULT4A1,
NFIL3, ODAD2, OR12D3, KIR3DL3, NR4A1, IFNG, CYRIB, STX3, PLA1A, CHRNA10, CPT1A, REC8, ERCC1, SNAI2, MAGEA8, RUBCN, SLC24A4, TRAPPC9, CORO2B, HTR7, AGTPBP1, ZNF862, CCL24, ASB4, TCTN1,
DZANK1, ZMYM5, BAALC, CTRC, HFE, DNAJC6, EHD1, HIF3A, DYRK1B, EHBP1, MAP3K19, ASMTL, RASL11B, SNX24, AMELY, SLC35E1, NUCB1, TFDP3, CNPY4, PSG3, PDGFD, ETS2, ARHGEF28, TMPRSS5, LYVE1,
PPP4R4, CAPN5, BBOF1, PSEN2, DNASE1L2, DBT, AKAP12, DNAJC3, KLRC3, RAB26, CCNA1, MIDEAS, GJD2, ARMCX5-GPRASP2, HSD3B2, ZXDB, ADAM10, GPR32, PNRC1, NEDD4L, MRTFB, THRA, STAU2, MPC2, NEBL

Decreased expression (966):
ADI1, UBE2C, KRT14, CCNB2, CDC45, CDC20, KIF20A, PCNA, PLK1, NUP85, CDK1, ATF5, CCNA2, KIF14, POLE2, CCNB1, TTK, FANCI, HJURP, KEAP1, KIF4A, C1QBP, CDCA8, TOP2A, RPIA,
PCBD1, NCAPH, MSRA, SPAG7, SUV39H1, EXO1, BIRC5, FXN, ASPM, KIF11, TUBB6, MYBL2, MAD2L1, FABP5, SLC35F2, HMMR, RACGAP1, TRIP13, ERCC6L, KIF15, BRCA1, ZWINT, RPN1, HMGB2, MRPS2,
CENPA, PRC1, CEP55, FOXM1, DBF4, TROAP, DLGAP5, MCM10, PBK, EXOSC8, FEN1, NCAPG2, GINS2, AURKA, DCK, LBR, MCM3, RCC1L, CENPN, MCRS1, PARP2, ISOC1, TM9SF3, SPAG5, KIF23,
CHEK1, MCM5, MCM7, CCDC59, ELAC2, LMNB1, NDC80, DERA, CDK4, TSPAN4, DNAJC9, HSPA8, CDC6, SPC25, CD320, PSMB10, ECT2, RFC3, POLA2, AURKB, TMPO, NEK2, CENPE, TACC3, TNIP1,
BORA, YKT6, SMC4, SHCBP1, TIPIN, MAPK13, TK1, MAK16, DTL, DONSON, KIF18A, RXYLT1, CKS1B, GINS1, NUDT15, RRM2, CDCA3, CTCF, STMN1, PCCB, VBP1, LANCL2, IMP4, CHAF1B, GINS3,
DTYMK, VRK1, TXLNA, FBXO5, MELK, PHKA1, KIF18B, SORBS3, LSM6, NUSAP1, ARMC6, DNA2, BCL7B, PSMG1, POLK, MRTO4, EZH2, SPDL1, ASF1B, MKI67, PAF1, MTHFD1, FKBP11, ZWILCH, RIOX1,
TRMT5, LARP7, RIOX2, TFB2M, KANSL2, CNDP2, CDT1, HAUS7, TCOF1, ATAD2, ORC6, DDX39A, PSRC1, PARPBP, SKA1, POLE3, CENPU, NSD2, NOL8, NEIL3, PLP2, GTSE1, GLOD4, HMGB1, NUDT1,
TIMELESS, DEK, HSPD1, ALG5, PUS1, RABEPK, DNAJC5, CASP3, TMEM109, TRAP1, STAP2, POLD1, GAR1, HNRNPM, DNMT1, NFKBIB, TPX2, MCM6, NAT10, FIRRM, SPOUT1, HNRNPA2B1, SNRPA1, NUP107, POMK,
DNM1L, UNG, NUP54, PLK4, DEPDC1, CENPC, AKAP8, PSMD5, DKC1, ACOD1, RFC5, CDC25A, RCC1, REXO4, MRPS7, H2AZ1, RBM6, BID, MRPL9, PUF60, XPO7, ZBTB35, NOP16, SRMS, DDX56,
CDC25C, DAZAP1, CCL18, CLN6, ENTR1, TP53, PFAS, ERAP2, MRPL15, DUS1L, RAD51AP1, HMGN2, PHF2, PPP1R8, CDC25B, OIP5, PLOD3, YEATS4, VCP, RRM1, ANP32B, SNX5, MRPL12, RAB33B, SLC39A1,
DDX23, EIF5, RFWD3, PAK1IP1, POLE, C2CD5, LSM5, DHFR, NSMAF, UBE2S, AHSA1, HNRNPAB, CCNF, ARID4B, PA2G4, CKAP2, PMS1, PUM3, SNRPF, MYBBP1A, TMEM243, PHF11, TARBP2, TIMCC, NUP58,
CYB561D2, KIFC1, CSE1L, GTPBP6, MRPL58, PIMREG, DHRS7, QTRT1, ASCC3, FANCG, S100A2, NOL11, KNTC1, KAT5, PMF1-BGLAP, WDR18, UPF3B, DDX54, SESN1, HERC6, CCT7, AEN, DCTD, ABCE1, DDB2,
NDUFB2, AIMP1, NAE1, RFC2, NXT1, SREK1, GALE, HSPE1, SMYD5, F8A2, RRP9, NUP37, PAXIP1, MSN, PCLAF, LDHB, DSCC1, NPM3, TIMM13, MRPL46, ST20-MTHFS, GMPPB, SNRPA, TOMM40, FNBP4,
CETN3, KIF22, ACOT2, MMADHC, RYR1, EMC6, SF3A3, RPL39L, CBR3, POLR1G, YARS2, TCERG1, DHX30, SMPD4, RBM28, NEMP1, BDH1, THOP1, CSTF2, MCM4, DDX28, ZC3H4, CHAF1A, MIS18A, DNAJC2,
INTS14, EBNA1BP2, STAG2, PMPCA, PSMC3, MRM3, H2AX, YJU2, HOXA10, MON1B, BLM, KARS1, GNL3, RFC4, SPRR3, TSEN2, PSMB8, CYREN, TDP1, PTGES3, UBXN8, METTL1, MRPL3, SIGMAR1, BAZ1A,
DDRGK1, PRPF4, AARSD1, MOK, TWF1, SNRPG, MPHOSPH9, AIMP2, MRPS18B, UBR7, EXOSC9, DPH2, WRAP73, SAE1, ANP32E, NMI, GEMIN4, ISOC2, CCL13, GGH, MPDU1, SPRR1A, TRAF3, STIL, ARIH2,
TBC1D10C, WDHD1, MCUR1, TBK1, CDKN3, NUP93, YRDC, LSM7, CCL19, AGMAT, FPGS, HRAS, NCAPG, CENPM, MRPL19, TXNDC5, CKS2, TOR3A, SLC25A2, NUP42, SHMT2, AUNIP, SYNCRIP, CASC3, UCHL5,
NOP14, NGRN, WDR43, WDR12, VOPP1, DSN1, CLDN1, NIF3L1, GCN1, APOBEC3A_B, URGCP, GFUS, CENPI, SMC5, FAM111A, PDSS1, TMEM39B, UFC1, BUD23, PTBP1, PPIH, CBX5, TTC31, PRMT1, NFKB1,
DOLK, ENDOG, MAPKAPK5, ICAM3, BOP1, HAT1, LOC102724594, HELLS, RRS1, SPRR2B, GNE, ABT1, MRPS16, BRIX1, PSMC1, ARAF, RPAP3, NT5C2, SNRNP40, TEX10, PPRC1, TUBGCP3, POU2AF1, PPFIBP2, PCNT,
CBX3, RBM22, IFNGR2, PTS, WDR74, SRPRB, SUCLG2, REPIN1, JADE2, NOC4L, FAM216A, EFHD2, ARMCX5, BLCAP, NCAPD3, CLPB, PRPF19, TP53RK, SDAD1, CCT6A, DDX52, MEPCE, NABP2, TXNDC15, PTER,
DUT, PSMC6, NIP7, PSMC3IP, NLRP4, SNUPN, ATIC, TRAPPC3, HOXA5, CLUH, MRPL17, RNPS1, DCPS, ARFGAP2, ZMYND11, MRPL39, RIOK2, IFRD2, MAPKAP1, KDM7A, WDR46, PTTG1, SELENOT, NAA35, KRT5,
PABPC4, SSNA1, SMARCB1, CNOT9, ZCCHC10, PDCD5, PTMA, DOLPP1, PPIE, NELFB, UTP18, INTS7, SACM1L, CIRBP, AGPAT5, NOP56, E2F1, CHEK2, MTIF2, MCM9, EXOSC4, EIF4H, UMPS, CNTRL, GYG1,
SF3B3, GLB1L2, GGCT, COQ2, RAD51, ZCCHC8, TAF5, GOLM1, RNASE7, GRPEL1, MAGEA10, FOSL1, SEPHS1, SYNE2, BUB1, LUC7L2, TUBA3C, SPRY2, DDX11, CAAP1, RBM38, WSB2, NAA16, SRSF4, PRDX4,
PSMA3, NOLC1, GOT2, MTPAP, AK8, VRK2, FOXE1, MRPS15, PEF1, SFMBT1, WDR82, GPHRA, MRPS31, WTAP, IARS1, PARP12, TLCD3A, CUTC, MAGOHB, SDHB, CUL1, NCLN, RCN1, PARP1, MAT2B,
RBM39, MYO19, TUBG1, THG1L, PSMA4, CTDNEP1, DNAJB14, UTP25, NUBP2, APPL1, TIMM44, TEAD4, CDK5RAP2, TEX30, TMED9, RMI1, RPP25, POLA1, MORC3, DPM2, E2F8, IRAK1, NCAPD2, ADRM1, VPS4A,
USP13, SUMF2, COL16A1, LSM3, ACAA1, ANXA7, PRPF8, SETD1B, NDUFAF4, PDF, LYPLA1, GTF3A, PSMD3, FAM174C, PPP3CC, CCT8, PTCD3, BNIP1, PALB2, NDUFS3, UQCRC1, FRG1, TFAM, SLC25A28, POLR3K,
TTF1, ILKAP, TFDP1, WASHC4, PLSCR3, EIF1AY, ENTPD6, AVEN, ANAPC1, SEC16A, MRPL4, CD53, CDK10, PAICS, HIRIP3, LRIG1, XPO1, PHC2, POLR2D, MRPL23, CCDC91, SETD6, NUP155, TATDN2, TIMM23,
BOLA1, CCR7, POMZP3, NDUFAF1, THUMPD2, NME1, ENOPH1, CRTC3, MRPS35, COCH, CENPF, POLR1A, COL3A1, VDAC1, LYRM1, PDCL3, TPK1, PPIF, ZNF562, COQ4, GARRE1, SNRPB, INTS15, CLPX, RBM10,
CTPS1, MRM1, NT5C, COL5A2, SNRPE, TYK2, SNX10, EIF3B, ERAL1, U2SURP, IPO7, ANXA1, EVI2B, USP21, CIAO2B, UCK2, EXOSC10, TAF15, F13A1, LSM8, TRA2B, SAP30, HNRNPD, PUS7, OAS1,
CCNE2, NUP133, CHTOP, DPAGT1, SLC2A8, FASN, MIS12, MLH1, ING3, UBAP2, ITGAE, HADH, NASP, CDCA4, AK6, SET, USP1, SSBP1, EIF6, ECPAS, FBXW2, SPCS3, ATRIP, ANAPC10, MDN1,
AIFM1, REEP4, BANF1, BCS1L, KPNA2, PPM1G, VCPKMT, RAD54L, UBAC1, CYCS, SLC25A38, PSMD14, MRPL42, TRMT2A, TMEM208, HNRNPH3, TMED1, NLE1, TDG, PGAM2, TRIM28, CBLL1, CAND1, TBC1D1, MAEA,
TSSC4, LAMP5, NANS, ACTL6A, ARPC5L, LPGAT1, TIMM10, CXCL1, DUS2, HOXB7, MED27, RHCG, TTI2, UXT, RAN, TRMO, TXNDC9, ARHGAP19, LAS1L, NT5E, POM121C, KRT18, SRSF3, POLR2H, NDC1,
FMNL1, RPP30, RAD51C, CTSL, UTP20, CNPY2, CCT3, DDX18, DNTTIP2, ATAD3A, SMN2, ZNF107, MRGBP, OPA3, CRLF3, COQ3, COL15A1, PRPF3, PSMD7, ESPL1, PTPN20, IMPDH1, PGM1, DROSHA, KRT16,
PEBP1, NIPSNAP2, RBM23, MANF, LARP4, EIF5B, TSTD2, PLTP, FAM13A, RBMX, MRPS34, PSMB6, APIP, ACOT9, RECQL4, DTD1, APEX2, SETMAR, MPHOSPH10, CNBP, CISD1, KBTBD2, MAPK1IP1L, MYH2, MRPS17,
GPSM2, PSMC5, MTCH2, CDC123, PROSER1, SELL, DNAJC7, WDR62, HNRNPDL, GALP, GOSR1, TMEM267, TEDC2, POP7, MYBPC1, MAGI1, MRM2, ENOX2, SNRNP35, NAXD, CASP8AP2, SLF2, ZNF551, XPOT, ZNF451,
KDM5D, GEMIN6, TRAF1, MACROH2A2, PARP4, NETO2, ESRP2, MDC1, HEATR3, TYMS, GSTT1, TRAIP, HSPA14, DDX3Y, TNNT3, RANGRF, TOB1, ELP5, MYDGF, CYTIP, CSGALNACT1, GTPBP4, TBC1D2, PARVB, NME4,
C1GALT1C1, COX6A2, GALNT14, MRPL16, BCHE, TPD52L2, EMC8, KBTBD4, PPA2, ARHGAP11A, MDFI, TM2D3, NOTCH1, CBFB, SPTLC1, POLDIP2, HSPH1, MTX2, POLR3E, LAGE3, CDC23, NHP2, GPX7, CEBPG, CCT2,
TMX2, NUP205, EIF4E, EIPR1, THAP4, SACS, TUBA1B, KXD1, AHCTF1, CDC7, GADD45GIP1, FANCC, FASTKD3, TBCE, NNT, ISCU, SMARCD2, SNX11, RBMX2, PIM2, NEK3, NUP62, ZFP64, PSMD11, SPARC,
EIF2B5, LETM1, MACROD1, LSG1, HOXA7, MNMIP1, GALNT15, RRP7A, CRY1, BUB1B, PMEPA1, GART, CASP6, RBM3, ARPC3, PSMD8
